# ML264_NCI-H596

Organism: Homo sapiens
Source: Harmonizome dataset Tahoe Therapeutics Tahoe 100M Perturbation Atlas
Set type: drug perturbation
Association: gene-drug perturbation associations by differential expression of gene following drug perturbation
Measurement: gene expression by RNA-seq

ML264 perturbation in NCI-H596 cell line (Tahoe Therapeutics)

Increased expression (100):
- EGFR (epidermal growth factor receptor)
- LOC102724023 (glutamine amidotransferase class 1 domain containing 3B)
- EGR1 (early growth response 1)
- EXT1 (exostosin glycosyltransferase 1)
- SPAG9 (sperm associated antigen 9)
- TPT1 (tumor protein, translationally-controlled 1)
- BHLHE40 (basic helix-loop-helix family member e40)
- LMO7 (LIM domain 7)
- JUN (Jun proto-oncogene, AP-1 transcription factor subunit)
- LYST (lysosomal trafficking regulator)
- RPL27A (ribosomal protein L27a)
- MYO1E (myosin IE)
- RPL8 (ribosomal protein L8)
- FTL (ferritin light chain)
- DSCAM (DS cell adhesion molecule)
- RPL5 (ribosomal protein L5)
- EZR (ezrin)
- APLP2 (amyloid beta precursor like protein 2)
- PATJ (PATJ crumbs cell polarity complex component)
- RPS3 (ribosomal protein S3)
- STC1 (stanniocalcin 1)
- FNDC3A (fibronectin type III domain containing 3A)
- SMAD3 (SMAD family member 3)
- EPS8 (EGFR pathway substrate 8, signaling adaptor)
- ZSWIM6 (zinc finger SWIM-type containing 6)
- SOS1 (SOS Ras/Rac guanine nucleotide exchange factor 1)
- INTS6 (integrator complex subunit 6)
- RPS23 (ribosomal protein S23)
- RABGEF1 (RAB guanine nucleotide exchange factor 1)
- NFKB1 (nuclear factor kappa B subunit 1)
- RPL35A (ribosomal protein L35a)
- SFTPA2 (surfactant protein A2)
- EIF1 (eukaryotic translation initiation factor 1)
- FNIP1 (folliculin interacting protein 1)
- WAC (WW domain containing adaptor with coiled-coil)
- KTN1 (kinectin 1)
- NCAM1 (neural cell adhesion molecule 1)
- PKM (pyruvate kinase M1/2)
- MYCBP2 (MYC binding protein 2)
- SLTM (SAFB like transcription modulator)
- TAS2R14 (taste 2 receptor member 14)
- HIVEP2 (HIVEP zinc finger 2)
- ROBO2 (roundabout guidance receptor 2)
- BNIP3L (BCL2 interacting protein 3 like)
- FAT1 (FAT atypical cadherin 1)
- USP9X (ubiquitin specific peptidase 9 X-linked)
- TCF7L2 (transcription factor 7 like 2)
- HLA-B (major histocompatibility complex, class I, B)
- ADAMTS6 (ADAM metallopeptidase with thrombospondin type 1 motif 6)
- RPLP1 (ribosomal protein lateral stalk subunit P1)
- CSNK1A1 (casein kinase 1 alpha 1)
- SLC38A1 (solute carrier family 38 member 1)
- RBPJ (recombination signal binding protein for immunoglobulin kappa J region)
- RPS12 (ribosomal protein S12)
- DOCK5 (dedicator of cytokinesis 5)
- S100A6 (S100 calcium binding protein A6)
- AKAP9 (A-kinase anchoring protein 9)
- ANKRD12 (ankyrin repeat domain 12)
- ZFAND3 (zinc finger AN1-type containing 3)
- ARIH1 (ariadne RBR E3 ubiquitin protein ligase 1)
- PTGS2 (prostaglandin-endoperoxide synthase 2)
- SEC31A (SEC31 homolog A, COPII component)
- HSP90AB1 (heat shock protein 90 alpha family class B member 1)
- PDLIM5 (PDZ and LIM domain 5)
- PCCA (propionyl-CoA carboxylase subunit alpha)
- GNAS (GNAS complex locus)
- RPL15 (ribosomal protein L15)
- HNRNPA2B1 (heterogeneous nuclear ribonucleoprotein A2/B1)
- FBXO11 (F-box protein 11)
- AREG (amphiregulin)
- MGAT5 (alpha-1,6-mannosylglycoprotein 6-beta-N-acetylglucosaminyltransferase)
- RTN4 (reticulon 4)
- LDHA (lactate dehydrogenase A)
- THSD4 (thrombospondin type 1 domain containing 4)
- PDIA3 (protein disulfide isomerase family A member 3)
- KDM4C (lysine demethylase 4C)
- RPS8 (ribosomal protein S8)
- PGK1 (phosphoglycerate kinase 1)
- B2M (beta-2-microglobulin)
- VCL (vinculin)
- PMEPA1 (prostate transmembrane protein, androgen induced 1)
- MAP4K4 (mitogen-activated protein kinase kinase kinase kinase 4)
- NFAT5 (nuclear factor of activated T cells 5)
- MT2A (metallothionein 2A)
- HSPA9 (heat shock protein family A (Hsp70) member 9)
- MSI2 (musashi RNA binding protein 2)
- AKAP13 (A-kinase anchoring protein 13)
- JMJD1C (jumonji domain containing 1C)
- PRELID2 (PRELI domain containing 2)
- SMG1 (SMG1 nonsense mediated mRNA decay associated PI3K related kinase)
- ZC3H11A (zinc finger CCCH-type containing 11A)
- DNAJC5 (DnaJ heat shock protein family (Hsp40) member C5)
- ERO1A (endoplasmic reticulum oxidoreductase 1 alpha)
- SBF2 (SET binding factor 2)
- KMT2E (lysine methyltransferase 2E (inactive))
- ATP2B1 (ATPase plasma membrane Ca2+ transporting 1)
- GAPDH (glyceraldehyde-3-phosphate dehydrogenase)
- ANKHD1 (ankyrin repeat and KH domain containing 1)
- N4BP2L2 (NEDD4 binding protein 2 like 2)
- TXNRD1 (thioredoxin reductase 1)

Decreased expression (100):
TRIO, PLCB1, VIM, IGFBP3, PRKCA, EFNA5, AGAP1, ZBTB20, NF1, PDE10A, MYOF, NCOR1, VMP1, PTMA, FN1, ASPH, PHLDA1, SLC38A2, PCBP2, PARD3, PRRC2B, SEMA3A, EIF3A, GMDS, HUWE1,
KMT2C, FLNB, GOLGA4, FAM13A, ANXA2, CDH13, FHIT, MATR3, HNRNPC, TMSB10, ESYT2, ITGB1, TEAD1, GPRC5A, PRRC2C, HELZ, GBE1, LIMCH1, ATP11A, NAMPT, TM9SF3, PTK2, NDRG1, NCOA3, ITGA6,
HSP90AA1, SERPINE1, MED13L, TTC3, RPS19, ERC2, RPL31, RORA, YAP1, DCBLD2, OGA, EEF2, CHD9, ATXN1, LPP, LRBA, CD55, MYO10, HSP90B1, CANX, RPL37, DTNA, HMGA2, FTH1, PTPN12,
KANSL1, P4HA1, ENO1, PITPNC1, BRIP1, NR3C1, CTNNA1, DLG1, RPL12, LAMC2, RPS13, AHNAK, UBR5, FNDC3B, IMMP2L, ANKRD11, ASH1L, PDE4D, RPS6, ARID2, RPL7, HSPA5, ALCAM, SND1, ARHGAP26
